Organism: Homo sapiens
Source: Enrichr library LINCS L1000 Chem Pert
Set type: genes differentially expressed after treatment with a drug or compound
Resource: https://clue.io/

Up-regulated or higher (51):
- AAGAB (alpha and gamma adaptin binding protein)
- DACT1 (dishevelled binding antagonist of beta catenin 1)
- C2orf72 (chromosome 2 open reading frame 72)
- NR0B2 (nuclear receptor subfamily 0 group B member 2)
- DNMT1 (DNA methyltransferase 1)
- CACNA1I (calcium voltage-gated channel subunit alpha1 I)
- EZR (ezrin)
- ACO2 (aconitase 2)
- ZXDC (ZXD family zinc finger C)
- PAK4 (p21 (RAC1) activated kinase 4)
- ZWINT (ZW10 interacting kinetochore protein)
- ITGBL1 (integrin subunit beta like 1)
- CDKN2A (cyclin dependent kinase inhibitor 2A)
- ZWILCH (zwilch kinetochore protein)
- ASPN (asporin)
- CASKIN2 (CASK interacting protein 2)
- WASHC3 (WASH complex subunit 3)
- MEAK7 (MTOR associated protein MEAK7)
- OSBPL7 (oxysterol binding protein like 7)
- ALDH6A1 (aldehyde dehydrogenase 6 family member A1)
- EFR3B (EFR3 homolog B)
- CNPY3 (canopy FGF signaling regulator 3)
- ANXA2P1 (annexin A2 pseudogene 1)
- IL6ST (interleukin 6 cytokine family signal transducer)
- ZXDB (zinc finger X-linked duplicated B)
- SMARCA4 (SWI/SNF related BAF chromatin remodeling complex subunit ATPase 4)
- DHRS12 (dehydrogenase/reductase 12)
- MSX1 (msh homeobox 1)
- CDKN2D (cyclin dependent kinase inhibitor 2D)
- SKIC2 (SKI2 subunit of superkiller complex)
- GPER1 (G protein-coupled estrogen receptor 1)
- IQGAP1 (IQ motif containing GTPase activating protein 1)
- KNG1 (kininogen 1)
- CASP6 (caspase 6)
- MACIR (macrophage immunometabolism regulator)
- PLS1 (plastin 1)
- KRIT1 (KRIT1 ankyrin repeat containing)
- CCDC144A (coiled-coil domain containing 144A)
- HAVCR1 (hepatitis A virus cellular receptor 1)
- CDC45 (cell division cycle 45)
- TDRD3 (tudor domain containing 3)
- PKIG (cAMP-dependent protein kinase inhibitor gamma)
- CNOT7 (CCR4-NOT transcription complex subunit 7)
- CACTIN (cactin, spliceosome C complex subunit)
- CALU (calumenin)
- AKT1 (AKT serine/threonine kinase 1)
- NR0B1 (nuclear receptor subfamily 0 group B member 1)
- CDV3 (CDV3 homolog)
- XK (X-linked Kx blood group antigen, Kell and VPS13A binding protein)
- DTNA (dystrobrevin alpha)
- PLPP3 (phospholipid phosphatase 3)

Down-regulated or lower (16):
- P4HA2 (prolyl 4-hydroxylase subunit alpha 2)
- APOD (apolipoprotein D)
- CLN5 (CLN5 lysosomal BMP synthase)
- UBE3B (ubiquitin protein ligase E3B)
- AFF1 (ALF transcription elongation factor 1)
- RAB27A (RAB27A, member RAS oncogene family)
- ASGR2 (asialoglycoprotein receptor 2)
- AK2 (adenylate kinase 2)
- RADX (RPA1 related single stranded DNA binding protein, X-linked)
- APOC4 (apolipoprotein C4)
- QTGAL (queuosine-tRNA galactosyltransferase)
- HLA-DRA (major histocompatibility complex, class II, DR alpha)
- CUL4B (cullin 4B)
- CIB2 (calcium and integrin binding family member 2)
- ASH1L (ASH1 like histone lysine methyltransferase)
- BRCA2 (BRCA2 DNA repair associated)

Set: CPC019 VCAP 24H-BRD-A47832959-10.0
